Cytarabine (hydrochloride)_SK-MEL-2
Homo sapiens, Harmonizome dataset Tahoe Therapeutics Tahoe 100M Perturbation Atlas

Cytarabine (hydrochloride) perturbation in SK-MEL-2 cell line (Tahoe Therapeutics)

Set type: drug perturbation
Association: gene-drug perturbation associations by differential expression of gene following drug perturbation
Measurement: gene expression by RNA-seq

Increased expression (100):
FNDC3B, LSAMP, HSP90AB1, NRG3, SLC39A11, CLIP4, GBE1, MSI2, SPAG9, CTNNA1, PPFIA1, CXCL8, RBMS3, RAD51B, KAZN, HSP90AA1, KMT2E, RERE, ADAM17, AKAP12, NOTCH2, PRELID2, MSN, SPTBN1, ZFAND3,
FMNL2, NLGN1, LINGO2, SMAD3, GOLGA4, LRMDA, PCBP2, TPM3, CFAP20DC, SETD5, SMG1, AKT3, ZNF292, HIVEP2, BTAF1, BBX, YEATS2, PTK2, TAF15, SREBF2, CHD1, DDX17, NAMPT, DIP2C, UBA6,
SEPTIN9, PTPRM, NPM1, PHF21A, HELZ, NGLY1, NBAS, ELL2, SERPINA3, EEF1A1, MEF2A, EGLN1, OGA, MAP2K1, HSPA9, FAM13A, MMP12, ANKRD11, ITPR1, PABPC1, EPB41L2, SFTPA2, UBE2E1, USP3, UBR4,
NAV2, PIK3C3, PDE4D, HNRNPA1, DSCAM, CA8, MAGI2, RBPJ, MKLN1, XRCC6, FYN, DLGAP1, ATP13A3, ASCC3, TRIM33, MYH9, CSDE1, ATP2C1, AFF3, CCNL1, NFE2L1, PRRC2C, FHIT, FLNB, GALNT2

Decreased expression (100):
- FMN1 (formin 1)
- VIM (vimentin)
- GAPDH (glyceraldehyde-3-phosphate dehydrogenase)
- FN1 (fibronectin 1)
- MT2A (metallothionein 2A)
- FRMD5 (FERM domain containing 5)
- CCND1 (cyclin D1)
- FTL (ferritin light chain)
- SERPINE2 (serpin family E member 2)
- IMMP2L (inner mitochondrial membrane peptidase subunit 2)
- TMSB10 (thymosin beta 10)
- SQSTM1 (sequestosome 1)
- TP63 (tumor protein p63)
- ANKRD1 (ankyrin repeat domain 1)
- RPLP1 (ribosomal protein lateral stalk subunit P1)
- ARL6IP1 (ARL6 interacting reticulophagy regulator 1)
- IL1RAPL1 (interleukin 1 receptor accessory protein like 1)
- DCBLD2 (discoidin, CUB and LCCL domain containing 2)
- EIF1 (eukaryotic translation initiation factor 1)
- TM4SF1 (transmembrane 4 L six family member 1)
- MT1X (metallothionein 1X)
- ABL2 (ABL proto-oncogene 2, non-receptor tyrosine kinase)
- NDRG1 (N-myc downstream regulated 1)
- RASAL2 (RAS protein activator like 2)
- SOX6 (SRY-box transcription factor 6)
- WWTR1 (WW domain containing transcription regulator 1)
- HDAC9 (histone deacetylase 9)
- RPL32 (ribosomal protein L32)
- RPL35A (ribosomal protein L35a)
- TPT1 (tumor protein, translationally-controlled 1)
- MELTF (melanotransferrin)
- PFKFB4 (6-phosphofructo-2-kinase/fructose-2,6-biphosphatase 4)
- COMMD10 (COMM domain containing 10)
- IGF2BP2 (insulin like growth factor 2 mRNA binding protein 2)
- RRBP1 (ribosome binding protein 1)
- WNT2B (Wnt family member 2B)
- SLC38A2 (solute carrier family 38 member 2)
- BPTF (bromodomain PHD finger transcription factor)
- RACK1 (receptor for activated C kinase 1)
- TPI1 (triosephosphate isomerase 1)
- LINC02798 (long independently transcribed non-coding RNA 2798)
- ANXA2 (annexin A2)
- RPLP2 (ribosomal protein lateral stalk subunit P2)
- TMTC2 (transmembrane O-mannosyltransferase targeting cadherins 2)
- VDAC1 (voltage dependent anion channel 1)
- SP100 (SP100 nuclear body protein)
- RPL34 (ribosomal protein L34)
- LOC112694756 (uncharaterized LOC112694756)
- GNAI2 (G protein subunit alpha i2)
- RPS8 (ribosomal protein S8)
- PLSCR1 (phospholipid scramblase 1)
- OPHN1 (oligophrenin 1)
- KLF6 (KLF transcription factor 6)
- RPL28 (ribosomal protein L28)
- RPS24 (ribosomal protein S24)
- BICD1 (BICD cargo adaptor 1)
- CTDSPL (CTD small phosphatase like)
- RPS23 (ribosomal protein S23)
- ST13 (ST13 Hsp70 interacting protein)
- RPL12 (ribosomal protein L12)
- TBCA (tubulin folding cofactor A)
- GULP1 (GULP PTB domain containing engulfment adaptor 1)
- YWHAB (tyrosine 3-monooxygenase/tryptophan 5-monooxygenase activation protein beta)
- ICAM1 (intercellular adhesion molecule 1)
- CDK6 (cyclin dependent kinase 6)
- ZBTB20 (zinc finger and BTB domain containing 20)
- ANKRD28 (ankyrin repeat domain 28)
- HSPA5 (heat shock protein family A (Hsp70) member 5)
- TENM1 (teneurin transmembrane protein 1)
- ACTN4 (actinin alpha 4)
- ITPR2 (inositol 1,4,5-trisphosphate receptor type 2)
- PNRC1 (proline rich nuclear receptor coactivator 1)
- IFI6 (interferon alpha inducible protein 6)
- FAM222B (family with sequence similarity 222 member B)
- HMGA1 (high mobility group AT-hook 1)
- PRKN (parkin RBR E3 ubiquitin protein ligase)
- EMP1 (epithelial membrane protein 1)
- H3-3B (H3.3 histone B)
- EGR1 (early growth response 1)
- RPS13 (ribosomal protein S13)
- ASTN2 (astrotactin 2)
- CEMIP2 (cell migration inducing hyaluronidase 2)
- RPL38 (ribosomal protein L38)
- RPS29 (ribosomal protein S29)
- TUBB (tubulin beta class I)
- ST3GAL6 (ST3 beta-galactoside alpha-2,3-sialyltransferase 6)
- EHBP1 (EH domain binding protein 1)
- RPS5 (ribosomal protein S5)
- RPS6 (ribosomal protein S6)
- CMTM7 (CKLF like MARVEL transmembrane domain containing 7)
- OSBPL3 (oxysterol binding protein like 3)
- RPL8 (ribosomal protein L8)
- FBXL17 (F-box and leucine rich repeat protein 17)
- TIMP2 (TIMP metallopeptidase inhibitor 2)
- PCNX4 (pecanex 4)
- RPS19 (ribosomal protein S19)
- HNRNPH1 (heterogeneous nuclear ribonucleoprotein H1)
- BLZF1 (basic leucine zipper nuclear factor 1)
- GNB1 (G protein subunit beta 1)
- RPS27A (ribosomal protein S27a)
